Gene list: Bizine
Species: Homo sapiens
Database: Enrichr library LINCS L1000 Chem Pert Consensus Sigs
Set type: genes differentially expressed after treatment with a drug or compound
Resource: https://maayanlab.cloud/sigcom-lincs/#/Download

Up-regulated or higher (244):
ABLIM1, ACADM, ADAM19, ADAM9, ADM, ADORA2B, AK4, AMIGO2, AMOTL2, APOBEC3B, ARHGAP15, ARHGDIB, ARPC3, ATF3, ATP6V1D, BAG3, BARD1, BCAT1, BCL2A1, C7, CADM1, CAPN3, CAVIN3, CCL2, CCN1,
CD200, CD52, CD58, CD59, CDC42EP3, CDH2, CDH3, CENPU, CFI, CHEK1, CHI3L2, CHIT1, CKS2, COLEC11, COMMD8, COX7B, COXFA4, CRYBG1, CSRP1, CTSH, CX3CR1, CYTL1, DENND2D, DKK1, DKK3,
DMD, DNAJA3, DNTT, DRAM1, DTL, DUSP11, DUSP3, DUSP6, ECD, ECM1, EGR2, EIF2S1, EMP1, EOGT, EPN2, ERGIC2, ESR1, F2R, FABP7, FGFR1, FILIP1L, FN1, FOSB, GALNT7, GATA6,
GGT1, GOLT1B, GSTO1, GTPBP8, GYG1, HACD1, HAL, HBB, HMGA2, HOPX, HSPA8, IER3, IGF2BP2, IGFBP3, IKBKE, IL1B, IL1RAP, IL32, IL7R, IPO7, ITGAE, ITGB1BP1, KCNJ15, KCNJ16, KRT10,
KRT13, LAMC1, LAMTOR5, LGALS2, LIMA1, LPAR6, LPL, LRP4, LRRC17, LSM1, LTBP2, LYPD1, LYPLA1, MAGT1, MAK16, MALL, MFGE8, MGP, MICAL2, MOXD1, MPO, MREG, MRPL15, MRPL17, MRPL39,
MRPS33, MRPS35, MT1E, MT1F, MT1HL1, MT2A, MTUS1, MYBPC1, MYC, MYOF, MYOZ2, NDUFAB1, NDUFB5, NEDD4, NEK7, NIT2, NKX2-1, NRIP3, NUP85, P2RX4, P3H2, PAM16, PAPSS2, PCLAF, PDLIM2,
PDLIM5, PHLDA1, PHLDA2, PIGB, PKIG, PLAC8, PLAT, PLIN2, PLN, PLPBP, PLS3, PMAIP1, POLE2, POPDC3, PPP2R3C, PRDX3, PRPS2, PSMA6, PTGIS, PTX3, QSOX1, RAB32, RAD23B, RBM7, RBP1,
RBPMS, RFTN1, RGS20, RGS4, RRAS2, RRM2, S100A7, S100A8, SCEL, SDC4, SELENOW, SERPINB2, SERPINB8, SERPINE1, SERPINE2, SFTPA2, SHB, SHCBP1, SLC12A8, SLC25A16, SLC25A46, SLC2A4RG, SLC35A5, SLC47A1, SLC4A4,
SMYD2, SNRPB2, SNUPN, SOAT1, SORBS3, SP140L, SPARC, SPINK5, SPP1, SPRY2, SPRY4, SRPRB, SRPX2, ST3GAL6, STAR, SVIL, TACSTD2, TEX30, TFPI, TGFB1I1, THBS1, THBS2, TIMM17A, TIMM8B, TIMP3,
TM4SF1, TMED3, TMEM126B, TMEM87A, TNFRSF10B, TNFRSF12A, TNFSF4, TNKS2, TPM1, TPM2, TREM1, TSNAX, TUBB6, TXNDC9, VBP1, VLDLR, WFDC1, WIF1, ZFP36

Down-regulated or lower (242):
SSBP2, PENK, HECA, TOB1, CDO1, FUCA1, RHOF, EDNRB, S100P, HSD17B2, ST6GAL1, YES1, UBE2L6, AKR1C2, CCNG2, PRKD2, HEPH, PLP2, ADIRF, KLHDC2, CXADR, TLE1, SOWAHC, SNX13, HOXB6,
KRT20, TBC1D16, PTP4A2, EHF, HEBP1, KRAS, SEMA6A, TCN1, PTCH1, GRIA2, BCR, MYCN, STC1, PNOC, MXRA5, CHL1, OLFM1, HMGCS2, DCLK1, ATMIN, CYP1B1, TFF1, PLPP3, BAZ2A, RTN3,
PID1, THAP12, CCL13, TES, FOXO4, KLF10, GPM6B, C1QB, ANPEP, NTS, DNAJC12, NEO1, MYO1D, CPE, GLUL, REG1B, MARCKS, INA, TGFBR3, PCK1, ZFP36L2, SST, NFATC3, CXCR4, CHD4,
IDO1, DSP, SCGB1D2, ADGRG2, RAPGEF2, TGIF1, DAAM2, GCLC, PLCL2, CLC, UCP2, PPARG, TSPAN13, SELENOP, BASP1, REG3A, CALCRL, INSM1, GOLPH3, ESRP1, ARID4B, CRISPLD2, KDM1A, SPON1, PDZRN3,
CXCL5, DDIT4, CDC25B, WWOX, HMGB2, RGL2, CUTA, CHGB, EREG, BCOR, ZNF331, PLS1, CYBA, ADCY2, ENPP4, ARMCX2, REG1A, RTN1, CXCL1, MMP3, ZNF423, NLGN4X, HOXB2, ALDOB, AKR1C1,
CRISP3, ATXN7L3B, CFB, CRABP2, PPOX, BRD2, HNRNPA0, CFD, SIK1, ID1, CXCL3, RBBP6, DPT, ITGA6, NBPF10, PBX3, FABP1, BTG1, FRAT1, NCOA6, TAC1, SASH1, KRT19, SELENBP1, SDC2,
GLG1, QPCT, SERPING1, S100A14, SYBU, PPP3CA, TXNIP, MYCL, SPINT2, IFI27, INSR, PIK3R3, NELL2, CIRBP, DCX, PDGFD, CYFIP2, HDGF, GAS1, HNRNPA1, ATP5IF1, NTRK2, ARID1A, ALDH1A1, PDK4,
AGTR1, ABCG1, CDH1, JAK1, BLNK, PCDH9, FUT9, SDC3, SETD1B, PELI1, PSAT1, LGALS4, ARL4A, KLF5, CD40, IRS1, GPNMB, SYT1, FAM117A, TRPS1, FAXDC2, CBX1, ITGB4, APOD, MAFB,
SCAND1, PCSK1, TPBG, SCGB2A2, TM4SF20, CD79A, OLFML2B, CD14, CDH17, DEFA5, ZCCHC14, HMGB1, PDCD4, FBXL7, AGAP1, ADAR, MAP7, TOX3, CLGN, ABL1, C2, XK, IFI44L, DFFA, ENPP2,
KIF1B, TFF3, RALBP1, DDX3X, CHN1, RYBP, CRKL, RABAC1, GMDS, NCOA1, TMSB15A, DCTN2, RUNX3, BRD4, ATP2A3, TNFAIP6, CD209
